# Mll1 Mll Play Mllleukemic GSE68822 4

Organism: Mus musculus
Source: Enrichr library RNAseq Automatic GEO Signatures Mouse
Set type: genes differentially expressed between conditions of a GEO RNA-seq study

Up-regulated or higher (250):
Gm18342, Sgk1, Plaur, Agpat2, Pik3cb, Cxcr2, Plau, Trib1, Lyst, Csf2rb2, Zyx, Hip1, Cd177, Ffar2, Abcc3, RP24-351P7.1, Tbc1d8, Ceacam10, Gm7582, Pik3c2b, Gm7592, Sirpb1c, Anxa11, Gramd2a, Marchf1,
Adpgk, Pfkfb4, Fgd3, Hck, R3hdm4, Fcnb, Card11, Ankrd22, Slc2a6, Ly6g5b, Spp1, Retnlg, Dscam, Pnkp, Septin5, Kcnn3, Siglece, Id3, Fah, Chi3l1, Pitx1, Abcg1, Arrb2, Slc9a4, Map6,
L1cam, Trem1, Erg, Nrp1, Msr1, Rnf144a, Tbc1d10c, Mocos, Mctp2, Hipk1, Atp6v0a1, Ripor2, Cpa5, Il18r1, Arhgap4, Mmp13, Ifitm6, Igsf5, Chil3, Jaml, Ngp, Ces2e, Asprv1, Pira1, Treml6,
Atg16l2, Plekhs1, Tnfsf13b, Csprs, Map3k9, Plekhg1, Ampd3, Tent5c, Vsir, Gm15454, Sgms1, 9830107B12RIK, Epha1, AC125149.3, Prr13, Pik3r5, Gad1-ps, Ceacam1, C5ar1, Rgs3, Kdm7a, Csf3r, Ccn3, Gm42674, Rasgrp4,
Col23a1, Cyp4f18, Slc6a4, Slc29a4, Mmp12, Cacna1e, C5ar2, Wfdc21, Stfa3, Ly6g, Ahnak, GM14548, Vcl, Id2, Gpr55, Rnf144b, Tbc1d9, Hlx, Gpr84, Sirpa, Mmp27, Tgfbr2, Ltf, C3ar1, Slfn2,
Cybb, Anxa1, Nfkbiz, Ush1c, Clec4n, Rflnb, Lyve1, Itgam, Pdpn, Lpin3, Siglec1, Card10, Mgll, Slc15a3, Ndst1, Ccr5, Nhsl3, Mmp8, A530064D06RIK, Dgat1, Plek, Pde2a, Slc22a15, Zmpste24, Entpd5,
Alox5ap, Peli2, Lasp1, Itgax, Fmo5, Ifitm3, Abcc5, Mfsd6, Cd300lf, AIM1, Lpcat2, Synm, Stk10, Gm15583, Hsd17b2, Ppm1m, Bst1, Adgre1, Cd84, Lyz2, AC132444.1, Mgst1, Slco4c1, Rcsd1, Aldh3b3,
Pilra, Irgc, Il1rn, Slc11a1, Cotl1, Btg2, Gsn, Syne1, Phlda1, Olfml2b, Ch25h, Lsp1, Dhrs7, Olfm4, Slfn1, Pcp4, Jun, Cd9, Slc7a8, Slc27a4, Tbc1d2, Gp1bb, Ipcef1, Hip1r, Niban2,
Ncf4, Ccr1, Tmcc1, Trim30b, Baiap3, Plxnc1, Niban1, Ccl6, Pbx1, Cd52, Septin1, Trem2, Klhl18, 4930438A08Rik, Xrcc5, 6430548M08Rik, Bcl6, Adam19, Tgm3, Krt83, Crb3, Gsdme, Vwf, Gm6882, Myh9,
Zfp831, Pilrb1, Mrc1, Ctdspl, Pira2, Amd-ps3, Bhlhe41, Pirb, Nfkbia, Zscan10, Ttc22, Lipm, Nfam1, Crispld2, Pilrb2, Arl4c, Upp1, Lilra5, Lpl, Camp, Inpp4a, Abhd5, Mmp9, Ctss, Hacd4

Down-regulated or lower (250):
Slc22a3, Adi1, Slc1a4, Vps13c, Cmah, Nmnat3, Dctd, Slc29a1, Pus7, Ruvbl2, Erdr1x, Zbed3, Urb2, Focad, Abhd14a, Odc1, Mthfd1l, Prrg1, Slc35g1, Tifab, Klhl2, Eif4e, Pold2, Lman1, Galk1,
Entpd4b, Gtpbp4, Trim45, Repin1, Hsp90ab1, Gemin4, Pcx, Retsat, P2rx3, Dio2, Mcfd2, Zfas1, Timcc, Fndc3b, Ahcy, Me2, Sec61a2, Ddost, Gria3, Pdia5, Mri1, Fut4, Nsun2, Tut1, Klhl5,
Noc2l, Muc13, Nlgn2, Naa25, Hadh, Rhobtb3, Zfp146, Tsfm, Fkbp4, Echs1, Iars1, Srgn, Uqcrc1, Atxn2, Txndc5, Rbbp7, Mt1, Cst7, Rpn2, Atr, Usp10, Carm1, Rnase10, Pacc1, Aldh1b1,
Fastkd1, Prtn3, Chchd10, Gm28635, Exosc5, Prmt5, Epha7, Usp31, Pde6d, Srp68, Sacs, Cdkn2c, Gata2, Six1, Cdk6, Tma16, Suclg2, C1qbp, Dhdh, Kars1, Pabpc4, Ifrd2, Nop16, Cfap57, Gnptab,
Tbl2, Asrgl1, Nop10, Ccdc7b, Thyn1, Psmg2, Prps1, Trmt1, Slc16a1, Tmbim1, Phkb, Gm5559, Tcp1, Cgnl1, Hacd1, Ifngr1, Sinhcaf, Ipo4, Parp8, Mesd, Mgat5, Zcchc4, Dync2i2, Fkbp11, Bambi,
Ppm1f, Smyd2, Fut8, Mettl6, Nme4, Ptgr1, Afap1, Runx2, Thop1, Dusp2, Phgdh, P3h1, Cyp11a1, Mamdc2, Mtap, Eaf1, Acot7, Poglut2, Atad3a, Fubp1, Nrg2, Gng12, Bzw2, Slc16a10, Ruvbl1,
ADSS, Top1mt, Fkbp1a, Slc25a33, Macroh2a1, Trub1, Hdhd2, Slc25a39, Dnajc10, Pcca, Ung, Sms, Olr1, Nudcd1, Dtwd1, Psat1, Naf1, Spcs3, Ergic1, Fyttd1, Nedd4, Zc3h7b, Txnrd3, Pycr3, Sccpdh,
Slc19a1, Entpd4, Pebp1, Ca12, Glra3, Ppid, Trap1, Qser1, Thumpd1, Isoc1, Lyar, Osbpl1a, Dlat, Nufip1, Chid1, Shmt2, Gcsh, Pcyox1l, Pdcd4, Tcof1, Pdia6, Ccr7, Anxa11, Pgm3, Sumf2,
Tomm20, Ttll12, Dhodh, Dut, Deptor, D16Ertd472e, Hpgd, Ssr2, Idh2, Ola1, Msh2, Ano4, Gne, Elane, Adarb2, Gm4204, Acp6, Npm3, Smyd5, Mogs, Gstm1, Mtrr, Myb, Gaa, Col4a1,
Tgif1, Chml, Ppargc1b, Dact3, Hspa9, Meis1, Cd59b, Ybx3, Sms-ps, Prmt7, Prps2, Eef1g, Impdh2, Mrpl38, Msi2, Ctsg, Faf1, Elp3, Six4, Cenpv, B4galt6, Cdk4, Gm5884, Heg1, Ntmt1

Study: GSE68822
